AZD-8055_NCI-H460
Homo sapiens, Harmonizome dataset Tahoe Therapeutics Tahoe 100M Perturbation Atlas

AZD-8055 perturbation in NCI-H460 cell line (Tahoe Therapeutics)

Set type: drug perturbation
Association: gene-drug perturbation associations by differential expression of gene following drug perturbation
Measurement: gene expression by RNA-seq

Increased expression (100):
- CD55 (CD55 molecule (Cromer blood group))
- PITPNC1 (phosphatidylinositol transfer protein cytoplasmic 1)
- CDH13 (cadherin 13)
- PDE4D (phosphodiesterase 4D)
- EFNA5 (ephrin A5)
- PSD3 (pleckstrin and Sec7 domain containing 3)
- GBE1 (1,4-alpha-glucan branching enzyme 1)
- AGAP1 (ArfGAP with GTPase domain, ankyrin repeat and PH domain 1)
- PCBP3 (poly(rC) binding protein 3)
- FN1 (fibronectin 1)
- PDE10A (phosphodiesterase 10A)
- ASPH (aspartate beta-hydroxylase)
- MAML3 (mastermind like transcriptional coactivator 3)
- PDE3A (phosphodiesterase 3A)
- ADAMTS6 (ADAM metallopeptidase with thrombospondin type 1 motif 6)
- FNDC3A (fibronectin type III domain containing 3A)
- DOCK4 (dedicator of cytokinesis 4)
- ABL2 (ABL proto-oncogene 2, non-receptor tyrosine kinase)
- SMOC1 (SPARC related modular calcium binding 1)
- PDLIM5 (PDZ and LIM domain 5)
- MCL1 (MCL1 apoptosis regulator, BCL2 family member)
- DYNC1H1 (dynein cytoplasmic 1 heavy chain 1)
- STC1 (stanniocalcin 1)
- SH3KBP1 (SH3 domain containing kinase binding protein 1)
- DOCK5 (dedicator of cytokinesis 5)
- HERC4 (HECT and RLD domain containing E3 ubiquitin protein ligase 4)
- EEF1A1 (eukaryotic translation elongation factor 1 alpha 1)
- ATP2B1 (ATPase plasma membrane Ca2+ transporting 1)
- PLCB1 (phospholipase C beta 1)
- GRAMD1B (GRAM domain containing 1B)
- PTPRM (protein tyrosine phosphatase receptor type M)
- ITGA2 (integrin subunit alpha 2)
- NPAS2 (neuronal PAS domain protein 2)
- PRELID2 (PRELI domain containing 2)
- CD44 (CD44 molecule (IN blood group))
- MCTP1 (multiple C2 and transmembrane domain containing 1)
- TTC28 (tetratricopeptide repeat domain 28)
- SMAD2 (SMAD family member 2)
- INHBA (inhibin subunit beta A)
- SLC2A13 (solute carrier family 2 member 13)
- DPP10 (dipeptidyl peptidase like 10)
- THSD4 (thrombospondin type 1 domain containing 4)
- HSPA8 (heat shock protein family A (Hsp70) member 8)
- IMMP2L (inner mitochondrial membrane peptidase subunit 2)
- FNIP1 (folliculin interacting protein 1)
- RAD51B (RAD51 paralog B)
- KYNU (kynureninase)
- ADARB2 (adenosine deaminase RNA specific B2 (inactive))
- IFIT3 (interferon induced protein with tetratricopeptide repeats 3)
- COL4A5 (collagen type IV alpha 5 chain)
- SLC7A2 (solute carrier family 7 member 2)
- CHL1 (cell adhesion molecule L1 like)
- WARS1 (tryptophanyl-tRNA synthetase 1)
- DENND1A (DENN domain containing 1A)
- MACF1 (microtubule actin crosslinking factor 1)
- ESM1 (endothelial cell specific molecule 1)
- PRKN (parkin RBR E3 ubiquitin protein ligase)
- SHANK2 (SH3 and multiple ankyrin repeat domains 2)
- BMP6 (bone morphogenetic protein 6)
- HDAC4 (histone deacetylase 4)
- PYGL (glycogen phosphorylase L)
- ZC3HAV1 (zinc finger CCCH-type containing, antiviral 1)
- GLIS3 (GLIS family zinc finger 3)
- BASP1 (brain abundant membrane attached signal protein 1)
- FNDC3B (fibronectin type III domain containing 3B)
- SRGAP1 (SLIT-ROBO Rho GTPase activating protein 1)
- SPOCK1 (SPARC (osteonectin), cwcv and kazal like domains proteoglycan 1)
- NEDD4L (NEDD4 like E3 ubiquitin protein ligase)
- FMNL2 (formin like 2)
- PRKCA (protein kinase C alpha)
- CTNND2 (catenin delta 2)
- EXT1 (exostosin glycosyltransferase 1)
- FAM107B (family with sequence similarity 107 member B)
- PCDH9 (protocadherin 9)
- HIVEP2 (HIVEP zinc finger 2)
- CTSL (cathepsin L)
- GFPT2 (glutamine--fructose-6-phosphate transaminase 2)
- TENM2 (teneurin transmembrane protein 2)
- ZSWIM6 (zinc finger SWIM-type containing 6)
- NHSL1 (NHS like 1)
- EPB41L3 (erythrocyte membrane protein band 4.1 like 3)
- INTS6 (integrator complex subunit 6)
- DCBLD2 (discoidin, CUB and LCCL domain containing 2)
- AUTS2 (activator of transcription and developmental regulator AUTS2)
- CLIP1 (CAP-Gly domain containing linker protein 1)
- NCKAP5 (NCK associated protein 5)
- NBEAL1 (neurobeachin like 1)
- LSAMP (limbic system associated membrane protein)
- SOD2 (superoxide dismutase 2)
- LIMCH1 (LIM and calponin homology domains 1)
- AADAC (arylacetamide deacetylase)
- BNIP3L (BCL2 interacting protein 3 like)
- UNC5D (unc-5 netrin receptor D)
- HMGA2 (high mobility group AT-hook 2)
- PAPPA (pappalysin 1)
- ASCC3 (activating signal cointegrator 1 complex subunit 3)
- NTSR1 (neurotensin receptor 1)
- RPS18 (ribosomal protein S18)
- SVIL (supervillin)
- TBC1D22A (TBC1 domain family member 22A)

Decreased expression (100):
- GAPDH (glyceraldehyde-3-phosphate dehydrogenase)
- FTL (ferritin light chain)
- PTMA (prothymosin alpha)
- HSPA5 (heat shock protein family A (Hsp70) member 5)
- PABPC1 (poly(A) binding protein cytoplasmic 1)
- RTN4 (reticulon 4)
- TXNRD1 (thioredoxin reductase 1)
- HSPD1 (heat shock protein family D (Hsp60) member 1)
- CYP1B1 (cytochrome P450 family 1 subfamily B member 1)
- NEK7 (NIMA related kinase 7)
- CXCL8 (C-X-C motif chemokine ligand 8)
- TMSB10 (thymosin beta 10)
- NUCKS1 (nuclear casein kinase and cyclin dependent kinase substrate 1)
- HSP90AB1 (heat shock protein 90 alpha family class B member 1)
- HSP90AA1 (heat shock protein 90 alpha family class A member 1)
- NAMPT (nicotinamide phosphoribosyltransferase)
- OGA (O-GlcNAcase)
- EIF1 (eukaryotic translation initiation factor 1)
- RBM39 (RNA binding motif protein 39)
- RNF19A (ring finger protein 19A, RBR E3 ubiquitin protein ligase)
- TOP2A (DNA topoisomerase II alpha)
- GNAS (GNAS complex locus)
- LGALS3 (galectin 3)
- SLC25A5 (solute carrier family 25 member 5)
- IGFBP3 (insulin like growth factor binding protein 3)
- MFF (mitochondrial fission factor)
- SLC7A11 (solute carrier family 7 member 11)
- ACTG1 (actin gamma 1)
- SCD (stearoyl-CoA desaturase)
- MDM2 (MDM2 proto-oncogene)
- RPS6 (ribosomal protein S6)
- PRRC2C (proline rich coiled-coil 2C)
- PHF20 (PHD finger protein 20)
- TGFBI (transforming growth factor beta induced)
- DGKD (diacylglycerol kinase delta)
- RPL37A (ribosomal protein L37a)
- GPRC5A (G protein-coupled receptor class C group 5 member A)
- HNRNPH1 (heterogeneous nuclear ribonucleoprotein H1)
- KPNB1 (karyopherin subunit beta 1)
- KMT2C (lysine methyltransferase 2C)
- PTEN (phosphatase and tensin homolog)
- VIM (vimentin)
- CENPF (centromere protein F)
- OLFML2A (olfactomedin like 2A)
- SEPTIN7 (septin 7)
- POLR2A (RNA polymerase II subunit A)
- RBPJ (recombination signal binding protein for immunoglobulin kappa J region)
- LUC7L3 (LUC7 like 3 pre-mRNA splicing factor)
- RPL35A (ribosomal protein L35a)
- VDAC1 (voltage dependent anion channel 1)
- GDA (guanine deaminase)
- COL8A1 (collagen type VIII alpha 1 chain)
- TAX1BP1 (Tax1 binding protein 1)
- HNRNPU (heterogeneous nuclear ribonucleoprotein U)
- USP3 (ubiquitin specific peptidase 3)
- TM4SF1 (transmembrane 4 L six family member 1)
- NAP1L1 (nucleosome assembly protein 1 like 1)
- GOLGA4 (golgin A4)
- ARID4B (AT-rich interaction domain 4B)
- SPAG9 (sperm associated antigen 9)
- TBXT (T-box transcription factor T)
- WDR45B (WD repeat domain 45B)
- PNISR (PNN interacting serine and arginine rich protein)
- RPL23 (ribosomal protein L23)
- EIF3A (eukaryotic translation initiation factor 3 subunit A)
- RHOBTB3 (Rho related BTB domain containing 3)
- TNPO1 (transportin 1)
- NUP58 (nucleoporin 58)
- MAP3K2 (mitogen-activated protein kinase kinase kinase 2)
- MFSD12 (major facilitator superfamily domain containing 12)
- RBM25 (RNA binding motif protein 25)
- TAF1D (TATA-box binding protein associated factor, RNA polymerase I subunit D)
- ENAH (ENAH actin regulator)
- WSB1 (WD repeat and SOCS box containing 1)
- COL5A2 (collagen type V alpha 2 chain)
- TSC22D2 (TSC22 domain family member 2)
- UBE2B (ubiquitin conjugating enzyme E2 B)
- RPL13A (ribosomal protein L13a)
- PDIA6 (protein disulfide isomerase family A member 6)
- KMT2E (lysine methyltransferase 2E (inactive))
- RPS29 (ribosomal protein S29)
- S100A6 (S100 calcium binding protein A6)
- YBX1 (Y-box binding protein 1)
- SLC38A2 (solute carrier family 38 member 2)
- LPGAT1 (lysophosphatidylglycerol acyltransferase 1)
- SETD5 (SET domain containing 5)
- RAI1 (retinoic acid induced 1)
- RPS8 (ribosomal protein S8)
- SMYD3 (SET and MYND domain containing 3)
- CRIM1 (cysteine rich transmembrane BMP regulator 1)
- NT5C2 (5'-nucleotidase, cytosolic II)
- IGF1R (insulin like growth factor 1 receptor)
- SLF1 (SMC5/6 complex localization factor 1)
- RPLP2 (ribosomal protein lateral stalk subunit P2)
- ATP5F1B (ATP synthase F1 subunit beta)
- POTEF (POTE ankyrin domain family member F)
- NQO1 (NAD(P)H quinone dehydrogenase 1)
- SPRED2 (sprouty related EVH1 domain containing 2)
- KTN1 (kinectin 1)
- PCBP2 (poly(rC) binding protein 2)
